# Rna Sequencing Pairs Gastric GSE122796 1

Organism: Homo sapiens
Source: Enrichr library RNAseq Automatic GEO Signatures Human
Set type: genes differentially expressed between conditions of a GEO RNA-seq study

Up-regulated or higher (250):
AADAC, ABCC8, AC008522.1, AC141272.1, ACER2, ACKR4, ADAM28, ADAMTSL1, ADGRL3, ADGRV1, ADH7, ADIPOR2, ADTRP, AKR1B10, AKR1C2, AKR1C3, AL135787.1, ALDH1A1, ALDH3A1, ALDH6A1, AMPD1, ANXA10, ATP13A4, ATP4A, ATP4B,
B3GALT5, B3GNT6, BCAS1, BCL2L14, BMP5, BTNL8, C5, CA2, CA4, CA9, CAPN13, CAPN9, CASP7, CBLIF, CCDC68, CCDC89, CD163L1, CD36, CDC14A, CFC1, CH17-60O17.7, CHGA, CHPT1, CNTFR, COL17A1,
COL6A5, CPA2, CWH43, CXCL14, CXCL17, CYB5A, CYP2AB1P, CYP2C18, CYP2C19, CYP2C9, CYP2S1, CYP3A5, CYP4F12, CYSTM1, DBT, DDX60, DERL3, DGKD, DHRS9, DNAJB3P, EGLN3, ELL2, ELOVL6, ENAM, EPB41L4B,
ESRRG, ETFDH, ETNK1, F13A1, FABP4, FAM107B, FAM177B, FAM3B, FBN2, FBP1, FCGBP, FER1L4, FGA, FGD4, FMO5, FRMD1, FUT8, GATA5, GC, GCLC, GCNT4, GCOM1, GIPR, GKN1, GKN2,
GLCCI1, GMDS, GRAMD1C, GRIA3, GRIA4, GSTA2, HAPLN1, HAS3, HDC, HPCAL4, HPGD, HS6ST3, HTR1B, HYAL1, ID4, IGHA1, IGHA2, IGHV1OR15-4, IGHV3-7, IGHV4-59, IGKJ1, IGKV1-17, IGKV1-6, IGKV1OR2-108, IGKV3-11,
IGLC1, IGLL5, IGLV1-40, IGLV1-44, IGLV10-54, IGLV2-18, IGLV3-1, IGLV7-46, IL17REL, INSRR, JCHAIN, KCNJ16, KHNYN, KRT20, LGALS9B, LGALS9C, LIPF, LRRC31, LRRC3B, LRRC66, LYVE1, MADCAM1, MAGI3, MAL, MAOA,
MIA2, MROH9, MST1L, MT1A, MT1E, MT1F, MT1G, MT1H, MT1M, MTND4P20, MTSS1, MYCL, MYZAP, NFE2L2, NOSTRIN, NQO1, NR3C2, OASL, OSGIN1, PAIP2B, PAQR8, PBLD, PDGFD, PELI2, PGA3,
PGA5, PHGR1, PIP4K2C, PKHD1L1, PKIB, PLCXD3, PLIN1, PNPLA7, POU2AF1, PRSS12, PSAPL1, PSCA, PTGDR2, PTGER4, PTGR1, RAB27A, RAB27B, RASSF6, RDH12, REP15, RNASE1, RNF152, RP11-334L9.1, RP11-361C13.1, RP11-400G3.5,
RP11-844P9.2, RP11-903H12.5, RPS6KA6, SCARA5, SCIN, SCNN1B, SCNN1G, SCTR, SELENOP, SEMA3E, SGK2, SH3BGRL2, SIDT2, SLC16A5, SLC41A2, SLC5A5, SLC7A8, SLC9A4, SMIM5, SOSTDC1, SOX21, SPTSSB, SSTR1, ST6GALNAC1, STX12,
STX19, SULT1B1, SULT1E1, SYCP3, SYTL2, SYTL4, SYTL5, TENT5C, TMEM161B, TMEM229A, TMEM238L, TMEM37, TMPRSS2, TNFRSF17, TRIM50, TSPAN12, TTR, UBL3, UGCG, UGT1A10, UGT1A3, UGT1A6, VILL, VSIG1, XK

Down-regulated or lower (250):
NOD1 SOX9 ESM1 HOXB4 LUM CTSK TPRG1 CAD ADAMTS2 TEAD3 PLOD3 AGT GREM1 FN1 RASA3 BMP1 CLCF1 LYPD1 RAI1 TIMP1 AC012501.3 NID2 DNM1 LOXL2 ACTN1
SLX1B EPHA2 NOTCH1 GPRC5A CCN4 MFAP2 CHI3L1 S100A3 BGN RRP12 MXRA5 CRABP2 AMPD2 C5AR1 HTRA3 NKX3-2 CHN1 TANC2 CD9 CXCL9 HOXB3 TRIP10 PTGFRN P3H1 HTRA1
RNF24 CYP19A1 RIMBP3B PALM2AKAP2 KLK6 KCNN4 TIMP2 SLC16A2 COL12A1 ANKRD13B CSKMT HOXB6 INHBA KIF26B PIGT THBS2 ADAMTS12 ANKH SPOCK1 NT5DC3 KRT80 NES RP11-2C24.9 FKBP10 PADI2
SEZ6L2 MDFI SLC4A3 CNN2 SACK1D TFAP2A RP11-435I10.4 MAP1A RP11-458D21.5 DKK2 PPL ISM1 DLGAP4 GRIN2D PTPN14 SRGAP2 ARPC1B PTK7 THBS1 ITGB5 CELSR2 MEGF10 IRAK1 PDGFRB PRRX1
ANTXR1 NLGN2 PFN2 CTSB SLC12A7 FADS2 HNRNPCP7 XXYLT1 TMEM43 IGSF9B PLAU CTC-260F20.3 WNT5A TNRC18 ZNF469 PLBD2 PHLDA3 MINDY4 COL11A1 ITGA2 CD276 BMP8A TRPM2 MTHFD1L DIO2
SULF1 ABCA3 LRP8 COL5A1 SLC43A3 PMEPA1 ADAMTS14 CD248 AL589743.1 FBXO41 GLI2 DLEU7 PDPN PLEKHG1 MMP14 LAMA5 TAF1D TMEM158 ELK1 SRGAP2C CCDC74A VCAN SKI SPON2 CAMSAP2
CLSTN1 DDAH2 CTHRC1 MYOF TTYH3 STRA6 SERPINE1 FOXC1 PKDCC SNAI1 HOXC6 GAP43 ILDR1 GPR161 FSCN1 RAB31 FNDC1 PIEZO1 COL6A3 CLEC5A AGRN AJUBA SCARF2 TWIST1 PTPRG
ISLR PODXL MMP7 PSRC1 SPTBN2 TEAD4 ZSWIM4 SERPINH1 FOXK1 WNT2 SPHK1 COL10A1 ZYX KIAA1549L C1orf198 DHX34 URB1 LAMC2 KCND2 PLOD1 NTM SLC1A5 PAX8 PKM BCORL1
ST3GAL2 NOTCH3 TREM2 CPXM1 GEM CXCL10 WASF1 AEBP1 CDH11 FAP NKAIN3 DKK3 THY1 CST1 SALL4 GJB3 SULF2 DUSP10 CXCL16 TNFRSF12A COL18A1 COL4A1 HAPLN3 CTSL STC2
MAPK15 SPP1 IGF2BP2 HCFC1 HOXB5 MMP2 COMMD7 FCGR2A MC1R HOXC9 ATP11A CPNE1 PTPRU VAT1 ELOA3P SSC4D COL7A1 ETV4 CAP2 TGFBI TGFB2 MRC2 GPR176 RDM1 COL1A1

Study: GSE122796
